Gallic acid_AsPC-1
Homo sapiens, Harmonizome dataset Tahoe Therapeutics Tahoe 100M Perturbation Atlas

Gallic acid perturbation in AsPC-1 cell line (Tahoe Therapeutics)

Set type: drug perturbation
Association: gene-drug perturbation associations by differential expression of gene following drug perturbation
Measurement: gene expression by RNA-seq

Increased expression (100):
- LAMB3 (laminin subunit beta 3)
- DHRS9 (dehydrogenase/reductase 9)
- SACK1A (scaffolding CK1 anchoring protein A)
- MCL1 (MCL1 apoptosis regulator, BCL2 family member)
- TXNIP (thioredoxin interacting protein)
- RABGEF1 (RAB guanine nucleotide exchange factor 1)
- POTEF (POTE ankyrin domain family member F)
- MAP4K4 (mitogen-activated protein kinase kinase kinase kinase 4)
- APLP2 (amyloid beta precursor like protein 2)
- EXT1 (exostosin glycosyltransferase 1)
- GBE1 (1,4-alpha-glucan branching enzyme 1)
- KLK10 (kallikrein related peptidase 10)
- CLMP (CXADR like cell adhesion molecule)
- MSN (moesin)
- PPARD (peroxisome proliferator activated receptor delta)
- FMNL2 (formin like 2)
- BMP6 (bone morphogenetic protein 6)
- MXD1 (MAX dimerization protein 1)
- ABTB3 (ankyrin repeat and BTB domain containing 3)
- HSP90AA1 (heat shock protein 90 alpha family class A member 1)
- PMM2 (phosphomannomutase 2)
- CALM2 (calmodulin 2)
- HERC4 (HECT and RLD domain containing E3 ubiquitin protein ligase 4)
- ITGA2 (integrin subunit alpha 2)
- THSD4 (thrombospondin type 1 domain containing 4)
- ZSWIM6 (zinc finger SWIM-type containing 6)
- TPM3 (tropomyosin 3)
- BLZF1 (basic leucine zipper nuclear factor 1)
- ATP2B1 (ATPase plasma membrane Ca2+ transporting 1)
- BNIP3L (BCL2 interacting protein 3 like)
- TPM4 (tropomyosin 4)
- TTC3 (tetratricopeptide repeat domain 3)
- ZCCHC7 (zinc finger CCHC-type containing 7)
- AK1 (adenylate kinase 1)
- GULP1 (GULP PTB domain containing engulfment adaptor 1)
- ANTXR2 (ANTXR cell adhesion molecule 2)
- ASAP2 (ArfGAP with SH3 domain, ankyrin repeat and PH domain 2)
- PARD3 (par-3 family cell polarity regulator)
- P4HB (prolyl 4-hydroxylase subunit beta)
- ENO1 (enolase 1)
- SRRM2 (serine/arginine repetitive matrix 2)
- ZHX2 (zinc fingers and homeoboxes 2)
- F3 (coagulation factor III, tissue factor)
- FBXW7 (F-box and WD repeat domain containing 7)
- ITPR3 (inositol 1,4,5-trisphosphate receptor type 3)
- FTL (ferritin light chain)
- PIP4K2A (phosphatidylinositol-5-phosphate 4-kinase type 2 alpha)
- HDAC9 (histone deacetylase 9)
- DIAPH1 (diaphanous related formin 1)
- SCFD2 (sec1 family domain containing 2)
- SND1 (staphylococcal nuclease and tudor domain containing 1)
- ARHGEF10 (Rho guanine nucleotide exchange factor 10)
- PICALM (phosphatidylinositol binding clathrin assembly protein)
- INPP4B (inositol polyphosphate-4-phosphatase type II B)
- MYL6 (myosin light chain 6)
- GFPT1 (glutamine--fructose-6-phosphate transaminase 1)
- TGFA (transforming growth factor alpha)
- TLN1 (talin 1)
- MMP1 (matrix metallopeptidase 1)
- BMAL2 (basic helix-loop-helix ARNT like 2)
- DENND2C (DENN domain containing 2C)
- COPA (coat protein complex I subunit alpha)
- PITPNC1 (phosphatidylinositol transfer protein cytoplasmic 1)
- AKAP9 (A-kinase anchoring protein 9)
- UBA6 (ubiquitin like modifier activating enzyme 6)
- UAP1 (UDP-N-acetylglucosamine pyrophosphorylase 1)
- PDXDC1 (pyridoxal dependent decarboxylase domain containing 1)
- GOLGB1 (golgin B1)
- HIVEP2 (HIVEP zinc finger 2)
- MBOAT2 (membrane bound glycerophospholipid O-acyltransferase 2)
- ATP2B4 (ATPase plasma membrane Ca2+ transporting 4)
- CAP1 (cyclase associated actin cytoskeleton regulatory protein 1)
- SETX (senataxin)
- CDK13 (cyclin dependent kinase 13)
- MAP3K20 (mitogen-activated protein kinase kinase kinase 20)
- UBE2H (ubiquitin conjugating enzyme E2 H)
- EIF4G3 (eukaryotic translation initiation factor 4 gamma 3)
- SRP54 (signal recognition particle 54)
- SEMA3B (semaphorin 3B)
- ASCC3 (activating signal cointegrator 1 complex subunit 3)
- MACF1 (microtubule actin crosslinking factor 1)
- INTS6 (integrator complex subunit 6)
- VTI1A (vesicle transport through interaction with t-SNAREs 1A)
- HSPA9 (heat shock protein family A (Hsp70) member 9)
- SMC3 (structural maintenance of chromosomes 3)
- UBAP2 (ubiquitin associated protein 2)
- OGDH (oxoglutarate dehydrogenase)
- SIPA1L1 (signal induced proliferation associated 1 like 1)
- TRRAP (transformation/transcription domain associated protein)
- SEC31A (SEC31 homolog A, COPII component)
- MYO5B (myosin VB)
- SPTY2D1 (SPT2 chromatin protein domain containing 1)
- PDLIM5 (PDZ and LIM domain 5)
- HSP90AB1 (heat shock protein 90 alpha family class B member 1)
- TBC1D15 (TBC1 domain family member 15)
- EVI5 (ecotropic viral integration site 5)
- EGR1 (early growth response 1)
- DNAJC5 (DnaJ heat shock protein family (Hsp40) member C5)
- AHRR (aryl hydrocarbon receptor repressor)
- RNF213 (ring finger protein 213)

Decreased expression (100):
- PSD3 (pleckstrin and Sec7 domain containing 3)
- TMSB10 (thymosin beta 10)
- LMTK2 (lemur tail kinase 2)
- SLC20A1 (solute carrier family 20 member 1)
- SMURF1 (SMAD specific E3 ubiquitin protein ligase 1)
- AKAP12 (A-kinase anchoring protein 12)
- SMAD3 (SMAD family member 3)
- PTPRR (protein tyrosine phosphatase receptor type R)
- S100A10 (S100 calcium binding protein A10)
- EPS8 (EGFR pathway substrate 8, signaling adaptor)
- BAIAP2L1 (BAR/IMD domain containing adaptor protein 2 like 1)
- PTMA (prothymosin alpha)
- ITGB1 (integrin subunit beta 1)
- ITGA6 (integrin subunit alpha 6)
- SQSTM1 (sequestosome 1)
- VIM (vimentin)
- MYOF (myoferlin)
- GAPDH (glyceraldehyde-3-phosphate dehydrogenase)
- LMO7 (LIM domain 7)
- B4GALT5 (beta-1,4-galactosyltransferase 5)
- SPTBN1 (spectrin beta, non-erythrocytic 1)
- FNDC3B (fibronectin type III domain containing 3B)
- TPT1 (tumor protein, translationally-controlled 1)
- ARL6IP1 (ARL6 interacting reticulophagy regulator 1)
- ASPH (aspartate beta-hydroxylase)
- YWHAZ (tyrosine 3-monooxygenase/tryptophan 5-monooxygenase activation protein zeta)
- VCAN (versican)
- CD55 (CD55 molecule (Cromer blood group))
- EMP1 (epithelial membrane protein 1)
- ACTG1 (actin gamma 1)
- EPCAM (epithelial cell adhesion molecule)
- FGD4 (FYVE, RhoGEF and PH domain containing 4)
- OSBPL3 (oxysterol binding protein like 3)
- ARPC1A (actin related protein 2/3 complex subunit 1A)
- TSC22D2 (TSC22 domain family member 2)
- PPP2R2A (protein phosphatase 2 regulatory subunit Balpha)
- NCOA3 (nuclear receptor coactivator 3)
- NEK7 (NIMA related kinase 7)
- CDH17 (cadherin 17)
- RBM39 (RNA binding motif protein 39)
- TRA2A (transformer 2 alpha homolog)
- VCL (vinculin)
- S100A4 (S100 calcium binding protein A4)
- TOP1 (DNA topoisomerase I)
- RTN4 (reticulon 4)
- JMJD1C (jumonji domain containing 1C)
- RICTOR (RPTOR independent companion of MTOR complex 2)
- ADAM9 (ADAM metallopeptidase domain 9)
- HMGA1 (high mobility group AT-hook 1)
- MED13L (mediator complex subunit 13L)
- GLS2 (glutaminase 2)
- UACA (uveal autoantigen with coiled-coil domains and ankyrin repeats)
- RAD21 (RAD21 cohesin complex component)
- SLC5A3 (solute carrier family 5 member 3)
- ARPC1B (actin related protein 2/3 complex subunit 1B)
- TBC1D8 (TBC1 domain family member 8)
- RPL11 (ribosomal protein L11)
- LOC112694756 (uncharaterized LOC112694756)
- RPL34 (ribosomal protein L34)
- KDM3A (lysine demethylase 3A)
- RPS2 (ribosomal protein S2)
- KRT8 (keratin 8)
- RPS24 (ribosomal protein S24)
- ERO1A (endoplasmic reticulum oxidoreductase 1 alpha)
- ANLN (anillin, actin binding protein)
- ARHGAP26 (Rho GTPase activating protein 26)
- TRIO (trio Rho guanine nucleotide exchange factor)
- ZNF292 (zinc finger protein 292)
- ARHGAP42 (Rho GTPase activating protein 42)
- RPL30 (ribosomal protein L30)
- SLMAP (sarcolemma associated protein)
- SPAG9 (sperm associated antigen 9)
- RAB1A (RAB1A, member RAS oncogene family)
- GPRC5A (G protein-coupled receptor class C group 5 member A)
- ARHGAP5 (Rho GTPase activating protein 5)
- NAMPT (nicotinamide phosphoribosyltransferase)
- FOXO3 (forkhead box O3)
- NOS1AP (nitric oxide synthase 1 adaptor protein)
- H1-0 (H1.0 linker histone)
- COL17A1 (collagen type XVII alpha 1 chain)
- PPARG (peroxisome proliferator activated receptor gamma)
- NDRG1 (N-myc downstream regulated 1)
- UBR5 (ubiquitin protein ligase E3 component n-recognin 5)
- RPL26 (ribosomal protein L26)
- CD2AP (CD2 associated protein)
- RPL8 (ribosomal protein L8)
- SERPINE2 (serpin family E member 2)
- TNFRSF10B (TNF receptor superfamily member 10b)
- WASF2 (WASP family member 2)
- DSG2 (desmoglein 2)
- TMSB4X (thymosin beta 4 X-linked)
- DCBLD2 (discoidin, CUB and LCCL domain containing 2)
- HPCAL1 (hippocalcin like 1)
- MYO6 (myosin VI)
- PTK2 (protein tyrosine kinase 2)
- RPL12 (ribosomal protein L12)
- ZEB1 (zinc finger E-box binding homeobox 1)
- SLTM (SAFB like transcription modulator)
- TUFT1 (tuftelin 1)
- SBF2 (SET binding factor 2)
